Organism: Homo sapiens
Source: Harmonizome dataset NIBR DRUG-seq U2OS MoA Box Gene Expression Profiles
Set type: drug perturbation
Association: gene-drug perturbation associations by differential expression of gene following drug perturbation
Measurement: gene expression by RNA-seq

Increased expression (11):
- RPL37 (ribosomal protein L37)
- C19orf33 (chromosome 19 open reading frame 33)
- RPLP2 (ribosomal protein lateral stalk subunit P2)
- CD300LB (CD300 molecule like family member b)
- MCM4 (minichromosome maintenance complex component 4)
- TMSB10 (thymosin beta 10)
- RPL38 (ribosomal protein L38)
- RPS29 (ribosomal protein S29)
- ATP5F1E (ATP synthase F1 subunit epsilon)
- RPS21 (ribosomal protein S21)
- MT1E (metallothionein 1E)

Decreased expression (2):
- LRPAP1 (LDL receptor related protein associated protein 1)
- CTSB (cathepsin B)

Gene list: AD-10-TH32_1uM
Dose=1uM, (R)-5-(6-cyclohexyl-1-(hydroxyamino)-1-oxohexan-3-yl)-1,2,4-oxadiazole-3-carboxamide, Inhibitor of the BMP1/TLL1/TLL2 family of Proteases targeting BMP1 (Novartis, 9818682)
Link: https://pubchem.ncbi.nlm.nih.gov/compound/9818682
